Perturbed factor: ARID3B (DataSet_03_335)
Organism: Homo sapiens
Source: KnockTF
Method: differential expression after knockdown or knockout of a transcription factor or cofactor; direction is not given

Most changed genes, in the source's order (500):
ODAM, CCL20, NECTIN3, TUBB2B, CXCL1, DDIT4, ASCL2, APCDD1, CXCL5, CXCL3, DDIT3, PDGFC, TMEM45A, FOXQ1, CHAC1, SLAIN1, DACH1, FAM111B, MIR3682, NDRG1, ZNF718, BAMBI, PRSS23, TNNT1, ZNF239,
PCP4, SLC26A3, TXNIP, RHOBTB1, NRXN3, HSPA2, ARRDC4, PLSCR4, IFI44, CARD6, NR3C2, ATP10D, TRIM6, HPGD, ZNF271P, NR4A3, SP5, PHOSPHO2, ZNF480, KITLG, SAT1, RFPL3S, AHR, TAGLN, AFAP1L2,
CST6, EN2, MAT2A, ZNF559, EID3, ALPP, DUSP5, CCNE2, SESN2, GALNT1, ZNRF3, CYP1B1, KCNJ8, HOXD10, GEM, KBTBD8, VWA5A, RSAD2, CXCL2, ABCB1, NCOA5, PRMT6, DPYD, ZNF45, CMPK2,
FIGNL1, CCNYL1, NETO2, TMEM220, FGF20, SFPQ, ZNF117, HERPUD1, RNASE4, ISL2, DNAJA1, ALG10, NDP, SLC16A9, CCNO, IFIT3, FAIM, PPP1R15A, IFIT2, SLC40A1, CRYL1, PDZRN3, NANOS1, CLDN2, ZNF124,
MUC13, BMP4, PCK2, ZNF708, RRS1, RASSF6, SAMD9, ELAC1, RNF182, ZFP36, LRG1, YPEL5, ZNF195, CHAC2, RARRES1, ABCG2, KIT, IRX5, AHRR, ZNF253, FJX1, ZNF227, ANKRD36B, LXN, ZNF738,
CHRNA5, ERRFI1, POP1, UNC5CL, ST20-AS1, ZNF283, SLC1A3, ZNF37BP, TMEM31, GADD45A, MEF2C, CEBPA, ANKRA2, ZNF180, EHF, EPHX4, RBM24, PCOLCE2, DISP1, PIGW, IFIT5, ZNF470, DOCK8-AS1, MLKL, NIBAN1,
TP53I3, USP31, CFAP44, RHBDL1, IL17RB, KRCC1, CYP1A1, SERPINI1, S100A4, DMC1, UTP23, TRIB2, ZNF658, KRTAP4-5, BORCS7, ZFP62, PITX2, ZNF234, DDX5, PKIB, DHCR24, STEAP1, CXCL11, NRIP3, SPRY4,
TBX3, PIGM, SNHG4, CLDN6, FOSL1, TMEM47, ACSM3, PIM3, MAP2, FBLN5, RBMXL1, KLHL24, PMM1, HBP1, ZNF782, FKRP, RAB11FIP2, ZNF765, SGK1, LOC646903, HOXD13, GOLGA2, SCIN, CLDN1, ABCG1,
NT5E, RASGRP1, PRKCQ, IFI44L, ZNF789, TBC1D8B, LGR6, FSAF1, ZNF532, B3GALNT1, HOXD11, GRHL3, SDHAF4, EPN3, KCNV1, IL15, TBC1D4, SETMAR, SEC31A, MECOM, SLC2A6, DEGS1, GJB6, SUV39H2, CCNG2,
TESK2, BCL2L15, TMEM185B, FAM171B, CDKN1C, PRSS8, AGPAT5, MKX, EREG, CYCS, PNPLA3, ELF3, VEGFA, SDR16C5, TST, IFIT1, GAD1, NRP1, ZNF780A, ZNF260, RBM12B, EGR3, ZNF485, C9orf152, SLC4A4,
STOX1, ZNF136, MARCKSL1, NAT1, CDA, C5, DTX3L, TTPA, LPAR1, KRT80, TIPIN, C1orf216, NOL9, IGSF9, CDC42EP3, TNS3, TLR2, CDKN1B, OASL, BCL6, BEND3, TNFRSF19, DUSP6, VLDLR, ZNF684,
LRRC23, DOLK, WIPI1, NES, PPFIBP2, ARSJ, ALG6, ACTR3C, CBLL1, TRNT1, IFT70A, IGSF5, TMEM200B, PAK1IP1, LOC642852, CHML, LRRN1, LCMT2, INO80C, DRAP1, ZC3HAV1L, SLC5A3, FBXO8, ACSL5, JUN,
RPP25, ZNF25, SEMA3C, EGR1, MATR3, NMI, TXNDC9, CXCL10, IFT70B, ZDHHC16, ZC3H6, LYRM7, FGFBP1, RBM4B, ZNF596, ALDH3A1, HEXIM2, NFKBIZ, ASNS, DUSP14, UTP14A, GXYLT1, DUS4L, ZNF35, PPP1R13B,
SYK, PEA15, PBX1, ZNF83, GRB7, LPCAT1, NDUFAF4, KISS1R, RHOU, TLR3, PRKACB, GEN1, RBM12, FOS, ESF1, NEURL1B, SCT, TFPI, HSPH1, CASP4, MRTO4, PRTFDC1, C6orf136, OSR1, C1QTNF2,
ZNF217, LRRC34, TTC14, PPP1R13L, UBXN8, TNFSF13B, SPSB3, IL18, ABHD13, MED8, CLIC3, RRP15, SLC41A2, FERRY3, LIN52, BNIP1, INHBB, LATS2, HNF4G, ZMYM5, TUG1, FASTKD5, PDE4D, BRCC3, CRLF1,
RBP7, PALS2, SFXN2, CDC20B, MBLAC2, GNMT, FXYD3, TOP6BL, GINS3, EIF5, TSPAN8, TOE1, GRIP1, SPPL2A, PHACTR2, ALG8, OLR1, MANSC1, MXI1, ZNF468, ICAM1, LTB, COL13A1, ZNF571, ZC3HAV1,
ZBTB11, TMEM98, FEN1, ATP7B, SMYD3, LYSMD1, KIF2C, FUS, SOX8, BCL11B, PKD2, AP4S1, DNAJC11, PDE10A, WDR70, LGR5, RPRML, RPP40, HEATR3, TRMT6, LRRCC1, NDUFB4, MFAP3, RFXANK, PSRC1,
SRSF8, TSLIG3C, GALNT6, ZNF581, TERF2IP, METRNL, PLPP6, PARP12, FKBP1B, GSTM4, ARFGAP3, ING3, DACT1, IMP3, RAP2B, NR1D2, YPEL2, HJURP, CSTF2, ZNF692, SEC24D, ARID3B, EPHA2, RFXAP, NF1,
ZNF544, RBM15, ATP6V0E1, MPZL2, YIF1A, PIK3R3, PEAR1, SRSF6, TIPARP, MREG, PDCD4, WDR77, TIMP2, GTF2H2B, RNF128, TBC1D30, DDX60, SLC7A7, SLC26A2, SLC35A5, POPDC3, CYP20A1, USP35, TUBG2, ZNF121,
GFPT2, NBR1, JAGN1, ZC3H14, KIAA1586, RNF19B, HNRNPU, RIOK1, SQLE, FAABTP, STK16, DYNC2H1, PAM, SENP7, PNRC1, KAT2B, CXADR, THNSL1, SLC35D3, TGFB2, DNMBP, MATN3, HOTAIR, SYTL2, DYNLL1
